Organism: Homo sapiens
Source: Enrichr library LINCS L1000 Ligand Perturbations
Set type: genes differentially expressed after treatment with a ligand
Resource: https://clue.io/

Up-regulated or higher (151):
A2M, ACVR1, ADGRG1, ADH5, ADO, AQP3, ARHGDIA, ARMCX1, ATF3, AZGP1, BEX4, BHLHE40, BHLHE41, CA2, CCL2, CCND2, CD52, CDC42EP3, CDC45, CDKN1A, CEACAM5, CERS6, CES1, CFI, CFLAR,
CHI3L1, CHMP4A, CHN1, CHST15, CLIC4, COG2, CPE, CSRP1, CTSG, CXADR, CXCL14, DDX3X, DGAT1, DIPK1A, DKK3, DPT, ECM1, EGFR, EGR2, EIF5, ENC1, ETNK1, FABP7, FBXO21, FGFR2,
FILIP1L, FN1, FPGS, GALNT6, GASK1B, GBP1, GDF15, GEM, GLS, GNAS, GOLT1B, GPRC5B, GRB7, GSDMB, HLA-DQA1, HMGCR, HMGCS1, HNMT, HOXB2, IL1RN, INAVA, ITGA6, ITGB1BP1, ITGB6, ITPR1,
JUN, JUND, KCNH2, LDLR, LDLRAD4, LMO3, LUM, LYPD1, MARCHF6, MBNL2, MCL1, MECOM, MFAP5, MLLT11, MMP7, MSMO1, MTRR, MXRA5, MYH10, MYLK, MYOF, NEB, NEDD9, NKX2-2, OLFM4,
PCSK5, PDZK1IP1, PGAP3, PLEKHA5, PLN, PRKAR1A, PRKCI, PRUNE2, PTN, PTP4A3, PTPRO, PTPRZ1, RBMS1, RGCC, RGS5, RHOV, RTN2, SAMD4A, SCARB2, SCD, SCN3A, SCRG1, SHB, SLC2A5, SLC38A2,
SLC5A3, SLC5A6, SMC1A, SORBS1, SOX11, SPINK1, SPON1, SST, ST3GAL5, STK38L, STON1, TCEAL9, TCIM, TFAP2B, TMEFF1, TNFSF10, TNS1, TPD52, TRAM1, TRAPPC3, UBQLN2, UCP2, WASHC4, YWHAZ, ZDHHC11,
ZFP36L2

Down-regulated or lower (168):
ADCY9, ADGRG6, ADM, AGR2, AKR7A2, ALCAM, ALDH7A1, ALDOC, ANK3, ANKRD12, APLP2, APMAP, ATP10D, ATP8A1, BAG2, BTN3A2, CCL19, CD58, CD72, CD8A, CD8B, CDKN1C, CEP57, CLU, COL6A1,
CRLF1, CST3, CST7, CTBP2, CTSC, CXCL13, CXCL5, CXCL9, DACT1, DDX3Y, DEPTOR, DHX29, DKK1, DLK1, DSE, DSP, DUSP22, EIF1AY, ELAC2, ELF5, ENDOD1, EVC, FCGR1BP, FGF13, FKBP10,
FLT3, FUCA1, GAS6, GATM, GBE1, GOLGA8A, GPI, GZMA, GZMB, GZMK, HAUS3, HCK, HERPUD1, HMGB2, IDO1, IFITM2, IGFBP4, IGL, IMPA2, IRAG2, JARID2, KCNE4, KDM5D, KLF4, KLF5,
KLRK1, LAMP5, LEFTY2, LXN, LYN, MAD1L1, METRN, MFSD1, MKNK1, MLPH, MMP9, MUC5B, NANOG, NAT1, NAV3, NBL1, NEBL, NETO2, NID2, NKG7, NR2F2, NT5DC2, NUDCD3, OSBPL1A, P2RX5,
PACSIN3, PDGFC, PEX6, PFKP, PLAGL1, PLOD2, PLS3, PLXNC1, PMEL, POLG2, PPIB, PRF1, PRKCQ, PRKCZ, PRPS2, PTGS2, PTS, RAC1, RAD51C, RBBP7, REXO2, RGS13, RGS2, RPL27A, RPL38,
RPLP2, RPS11, RPS5, RRBP1, S100P, SERPINB2, SERPINE2, SFRP1, SKAP2, SLC27A2, SLC39A6, SLC39A8, SLC47A1, SLIT2, SMS, SMURF2, SNRPB, SPAG4, SPIB, SPON2, STAR, STC2, STEAP1, STIMATE, STK25,
TBC1D4, TFF1, TFF3, THBD, TMPRSS3, TOMM34, TRBC1, TSPAN13, TSPAN4, TSPOAP1, TUSC3, UAP1, UBL3, VLDLR, VOPP1, WWC3, ZIC1, ZNF532

Gene list: HGF-MDAMB231
